PBX1 (DataSet_03_208)
Homo sapiens, KnockTF

Method: differential expression after knockdown or knockout of a transcription factor or cofactor; direction is not given

Most changed genes, in the source's order (500):
IFI44L, IFITM1, REEP5, IFIT3, PBX1, BST2, STK4, OAS2, CALCR, H19, TAP1, IFIT2, ISG15, OASL, CCNA1, HLA-B, PTGES, SMAD6, GADD45G, IFI6, CMPK2, MX2, OAS1, ZNF512B, TXNIP,
IFI35, TCF3, ECI1, HLA-F, CLDN3, MX1, IFI44, CDKN3, IFIT1, TNFSF10, FXYD4, IFI27, LOC728643, SAMD9, HCP5, USP18, GABBR2, CGN, MLYCD, GNL1, ULBP2, ASCC2, ID3, SLC43A2, MT1X,
PARP14, CPSF1, STRADB, ID2, GCA, SPRYD3, RIGI, IRF1, IRX4, HERC5, GATM, HELZ2, PARP10, PARP9, TFDP1, MSRB2, KRT13, SPNS1, WASF3, CA4, HMGCS2, ENPP5, FLNA, ELAPOR1, SPHK2,
TMEM79, FOSB, ACLY, UBP1, ATAD2, STAT2, HLA-H, DUSP2, TGFBI, DDX21, RSAD2, PDCL3, SFN, ZNF827, SBF1, SLC25A28, HERC6, HLA-DRA, CALM2, NCAPG2, PLSCR1, GRAMD1A, YTHDF2, RNPEP, SP110,
SFT2D3, PCNX1, SLC33A2, PARP12, BMP7, MYO1B, CDCA3, DDX60L, CNOT6, UBE2L6, SNF8, KCNJ8, PPM1F, TPI1, HLA-DMA, SAFB, IFIH1, ARF3, SLC15A3, CYP1A1, SQLE, DUSP28, CEP55, SCUBE2, TMC4,
MTF1, H3C10, SPATA20, IGFBP3, GATB, ID1, UBA7, DLGAP5, TP53I13, UROS, PTTG3P, TAPBPL, MR1, CROT, SNTB2, SLC2A8, FBXO6, NENF, ZNF837, MVD, DDX60, LGALS3BP, PRC1, DNAJC13, PHGDH,
UPK2, RCAN1, STAT1, ETV5, VGLL4, TAGLN, VARS2, PRRG2, MTMR6, HSPE1, HLA-DRB5, ARL2BP, TGFBR3, ANLN, CTDSP2, MYL12A, ARFGAP2, TGOLN2, DPYSL2, ZCCHC24, DECR2, TIMM9, ZNF358, UBAC2, NCAPG,
SNRPA1, KLHL22, ANXA3, PABPC1L, CBX5, CLCN7, NETO2, H2BC11, FBXW4, ASAP3, HOXC9, PIK3IP1, TMEM42, INO80B, HOXA5, PIGQ, TXNDC17, PSMA4, KAT8, PRSS8, H3C7, IRF7, CRISPLD2, RXRB, APOD,
ALDH1A3, DHRS13, IDI1, ARL2, TOP2A, PEBP1, ANXA1, ECHDC3, PKM, UGCG, NDC80, S100A14, UBALD1, MIF4GD, IRX3, SGK3, PCGF2, PARD6B, MIX23, KLHL35, SLC25A22, RBM42, SS18L2, FIG4, HLA-E,
FOXC1, IFIT5, YDJC, SLC35D2, EIF2S1, KHSRP, DPP7, SH3RF2, LRRC41, MED16, EBPL, TACC3, ZCWPW1, BCL2L1, GGACT, ZNF689, ZFYVE26, ACAA2, LOC729234, MAF1, VAT1L, CMYA5, VIPR1, DSN1, SAC3D1,
NDUFS7, CENPK, CARM1, FAM53C, KCNK12, CBX1, NR1H2, PDS5A, PSMD14, LYSMD2, RNF150, HSD17B8, BCKDHA, ZFHX3, ILDR1, LRRC56, BTG2, ZNF91, RACGAP1, EPN3, H2AX, RPS6KB2, BTC, AURKB, ZBTB22,
ZNF25, TAF10, HMGB2, PHF21A, EPAS1, NAT10, CAP1, VRK3, TJAP1, INO80E, ZMPSTE24, SPTLC3, NUP153, PPP4C, GRN, HJURP, CCNC, STAP2, AMY1C, ACBD3, SH3GL1, PPP1CC, H1-0, UCHL3, DPYSL4,
MC1R, FASTKD5, GLDN, REXO4, TSKU, CEBPB, IFITM3, CHTF18, ST7, NSA2, PHYKPL, ABCE1, ARAF, DTX3L, PATE3, NCAPD2, FNTB, SLC25A37, ADGRV1, RNF220, ODZ3, KIF20B, PIAS4, BBX, ACAT1,
TANC1, ACCS, ABHD4, FAM174B, ACTA2, IMMT, POLR3K, ZNF777, LMO2, VMAC, SOX3, LRRFIP1, PFKM, NDST2, PPP1R9A, CRYL1, STC1, SELL, CDCA5, KLF13, TBC1D10B, IGF1R, FAM89A, TMEM37, B4GALT7,
GDI1, MTMR9, GPSM2, GBP2, OSGEP, TGFBRAP1, ANG, LRP8, TAF6L, MRPL23, FOXM1, WBP1, VPS11, PTS, ZBTB40, TUBB2A, L1CAM, SIX5, CEBPD, SLC66A3, DNAJC7, ZNF467, PLEKHH3, SPSB3, TUBB7P,
TUBA1A, MAT2B, ZFTRAF1, COX20, TBCC, LTV1, CDKN1A, CNEP1R1, TP53, ACAT2, ANKRD30B, FRAT2, UQCRHL, PNRC2, PSMB10, DEXI, ACSS1, HSPA14, DLD, PTTG1, TOR1AIP1, PEX11G, PCMT1, SMARCC1, EHD1,
NAGPA, SEC61G, RPS6KA4, GPER1, DIS3L, YWHAH, GLI4, AP1M1, MYEOV, BATF, GADD45A, THOC1, CALM1, FBXL16, C2CD2, TMEM115, DLL1, CKS2, UBQLN3, FBXL20, SLC29A3, TNFAIP1, AGO2, ALG1, SCAP,
HSH2D, MKNK2, CCDC92, DUSP14, WDFY2, LRP3, PABIR2, CDK8, PIK3R3, IGFBP4, PIK3R2, SETD1B, SF3B3, PCDHB8, TYK2, VDAC1, HLA-A, DOCK8, NEURL1B, LGALS1, CDCA8, TIMM17B, AURKA, FA2H, JMJD8,
LSM3, ADCK2, ETFA, NEK8, COX17, LOC442454, TINF2, LOC153684, LYRM7, UBE2T, DSCC1, EMD, PAXIP1, SIDT2, TIGD5, ZNF672, LITAF, RGS16, EIF2B5, TRPM4, MEX3C, TRAPPC5, CENPU, NOTCH1, H2AC20,
ATPAF1, FAM110B, BIK, SGK1, PKNOX1, REEP1, IFI30, MAPK13, MAFB, PKMYT1, SELENBP1, KCTD3, QRFPR, MPP7, FLNB, TMCO6, KRT6A, SH3BP2, MLPH, PGAP3, TTC5, CUL5, ALKBH7, NUCB2, RWDD2B
